Organism: Homo sapiens
Source: Harmonizome dataset Tahoe Therapeutics Tahoe 100M Perturbation Atlas
Set type: drug perturbation
Association: gene-drug perturbation associations by differential expression of gene following drug perturbation
Measurement: gene expression by RNA-seq

Increased expression (100):
- CENPF (centromere protein F)
- EXT1 (exostosin glycosyltransferase 1)
- STC2 (stanniocalcin 2)
- NPM1 (nucleophosmin 1)
- CDH11 (cadherin 11)
- SCD (stearoyl-CoA desaturase)
- DENND5B (DENN domain containing 5B)
- MKI67 (marker of proliferation Ki-67)
- ASPM (assembly factor for spindle microtubules)
- ENAH (ENAH actin regulator)
- CANX (calnexin)
- LCORL (ligand dependent nuclear receptor corepressor like)
- NIPBL (NIPBL cohesin loading factor)
- HNRNPH1 (heterogeneous nuclear ribonucleoprotein H1)
- PLEKHA5 (pleckstrin homology domain containing A5)
- PRRC2C (proline rich coiled-coil 2C)
- UGCG (UDP-glucose ceramide glucosyltransferase)
- ANKRD17 (ankyrin repeat domain 17)
- OGA (O-GlcNAcase)
- SQSTM1 (sequestosome 1)
- TPT1 (tumor protein, translationally-controlled 1)
- RPS12 (ribosomal protein S12)
- TMEM178B (transmembrane protein 178B)
- POLR2A (RNA polymerase II subunit A)
- ASH1L (ASH1 like histone lysine methyltransferase)
- XPO1 (exportin 1)
- TPX2 (TPX2 microtubule nucleation factor)
- RAD21 (RAD21 cohesin complex component)
- ARL6IP1 (ARL6 interacting reticulophagy regulator 1)
- HNRNPU (heterogeneous nuclear ribonucleoprotein U)
- NXN (nucleoredoxin)
- CREBRF (CREB3 regulatory factor)
- HSPA8 (heat shock protein family A (Hsp70) member 8)
- KDM3A (lysine demethylase 3A)
- ZBTB10 (zinc finger and BTB domain containing 10)
- HSP90AA1 (heat shock protein 90 alpha family class A member 1)
- UBR5 (ubiquitin protein ligase E3 component n-recognin 5)
- WAC (WW domain containing adaptor with coiled-coil)
- RB1CC1 (RB1 inducible coiled-coil 1)
- ABL2 (ABL proto-oncogene 2, non-receptor tyrosine kinase)
- CEP350 (centrosomal protein 350)
- HNRNPA2B1 (heterogeneous nuclear ribonucleoprotein A2/B1)
- EIF3A (eukaryotic translation initiation factor 3 subunit A)
- SPTBN1 (spectrin beta, non-erythrocytic 1)
- ATF6 (activating transcription factor 6)
- BNIP3 (BCL2 interacting protein 3)
- TUBB4B (tubulin beta 4B class IVb)
- LIFR (LIF receptor subunit alpha)
- TUFT1 (tuftelin 1)
- HSPD1 (heat shock protein family D (Hsp60) member 1)
- IL6ST (interleukin 6 cytokine family signal transducer)
- KTN1 (kinectin 1)
- PUM2 (pumilio RNA binding family member 2)
- PAPOLA (poly(A) polymerase alpha)
- TXNRD1 (thioredoxin reductase 1)
- LRP6 (LDL receptor related protein 6)
- EIF2AK2 (eukaryotic translation initiation factor 2 alpha kinase 2)
- CPEB2 (cytoplasmic polyadenylation element binding protein 2)
- IFRD1 (interferon related developmental regulator 1)
- HSP90AB1 (heat shock protein 90 alpha family class B member 1)
- ARID4B (AT-rich interaction domain 4B)
- HSPA9 (heat shock protein family A (Hsp70) member 9)
- EIF1 (eukaryotic translation initiation factor 1)
- RHEB (Ras homolog, mTORC1 binding)
- SLC38A2 (solute carrier family 38 member 2)
- TUBB (tubulin beta class I)
- PARP14 (poly(ADP-ribose) polymerase family member 14)
- GPHN (gephyrin)
- PDS5A (PDS5 cohesin associated factor A)
- RPL26 (ribosomal protein L26)
- NAP1L1 (nucleosome assembly protein 1 like 1)
- ELF2 (E74 like ETS transcription factor 2)
- PABPC1 (poly(A) binding protein cytoplasmic 1)
- UBAP2 (ubiquitin associated protein 2)
- MTUS1 (microtubule associated scaffold protein 1)
- EIF5B (eukaryotic translation initiation factor 5B)
- RPS27A (ribosomal protein S27a)
- ANLN (anillin, actin binding protein)
- KMT2C (lysine methyltransferase 2C)
- EEF2 (eukaryotic translation elongation factor 2)
- RACK1 (receptor for activated C kinase 1)
- DSCAM (DS cell adhesion molecule)
- RPL37A (ribosomal protein L37a)
- ANKHD1 (ankyrin repeat and KH domain containing 1)
- ENO1 (enolase 1)
- USP22 (ubiquitin specific peptidase 22)
- KSR1 (kinase suppressor of ras 1)
- CKAP2 (cytoskeleton associated protein 2)
- BAZ1B (bromodomain adjacent to zinc finger domain 1B)
- SMG1 (SMG1 nonsense mediated mRNA decay associated PI3K related kinase)
- HNRNPH3 (heterogeneous nuclear ribonucleoprotein H3)
- ACSL3 (acyl-CoA synthetase long chain family member 3)
- TARS1 (threonyl-tRNA synthetase 1)
- PCBP2 (poly(rC) binding protein 2)
- ERBIN (erbb2 interacting protein)
- GALNT2 (polypeptide N-acetylgalactosaminyltransferase 2)
- RPS2 (ribosomal protein S2)
- YWHAE (tyrosine 3-monooxygenase/tryptophan 5-monooxygenase activation protein epsilon)
- KIF14 (kinesin family member 14)
- GPBP1 (GC-rich promoter binding protein 1)

Decreased expression (100):
- HMGA2 (high mobility group AT-hook 2)
- NRG1 (neuregulin 1)
- PTGS2 (prostaglandin-endoperoxide synthase 2)
- FN1 (fibronectin 1)
- ITGA2 (integrin subunit alpha 2)
- ASPH (aspartate beta-hydroxylase)
- GAPDH (glyceraldehyde-3-phosphate dehydrogenase)
- EFNA5 (ephrin A5)
- ITGA1 (integrin subunit alpha 1)
- GLIS3 (GLIS family zinc finger 3)
- DCBLD2 (discoidin, CUB and LCCL domain containing 2)
- GBE1 (1,4-alpha-glucan branching enzyme 1)
- NDRG1 (N-myc downstream regulated 1)
- PHLDA1 (pleckstrin homology like domain family A member 1)
- FNDC3B (fibronectin type III domain containing 3B)
- GRB10 (growth factor receptor bound protein 10)
- HIPK2 (homeodomain interacting protein kinase 2)
- PDE4D (phosphodiesterase 4D)
- KCNMA1 (potassium calcium-activated channel subfamily M alpha 1)
- AKAP12 (A-kinase anchoring protein 12)
- TMEM156 (transmembrane protein 156)
- TBC1D8 (TBC1 domain family member 8)
- APBB2 (amyloid beta precursor protein binding family B member 2)
- EREG (epiregulin)
- PLOD2 (procollagen-lysine,2-oxoglutarate 5-dioxygenase 2)
- LOXL2 (lysyl oxidase like 2)
- HPCAL1 (hippocalcin like 1)
- DUSP6 (dual specificity phosphatase 6)
- CXCL8 (C-X-C motif chemokine ligand 8)
- ZC3HAV1 (zinc finger CCCH-type containing, antiviral 1)
- TMSB10 (thymosin beta 10)
- CAMK1D (calcium/calmodulin dependent protein kinase ID)
- MT2A (metallothionein 2A)
- SMAD3 (SMAD family member 3)
- RAI14 (retinoic acid induced 14)
- PPFIBP1 (PPFIB scaffold protein 1)
- ATP2B1 (ATPase plasma membrane Ca2+ transporting 1)
- CD44 (CD44 molecule (IN blood group))
- NRP1 (neuropilin 1)
- LMNA (lamin A/C)
- TFPI (tissue factor pathway inhibitor)
- ITGA3 (integrin subunit alpha 3)
- WWTR1 (WW domain containing transcription regulator 1)
- EGFR (epidermal growth factor receptor)
- ANKRD28 (ankyrin repeat domain 28)
- MTSS1 (MTSS I-BAR domain containing 1)
- KCNQ5 (potassium voltage-gated channel subfamily Q member 5)
- MAML2 (mastermind like transcriptional coactivator 2)
- NFATC2 (nuclear factor of activated T cells 2)
- ERRFI1 (ERBB receptor feedback inhibitor 1)
- IGFBP3 (insulin like growth factor binding protein 3)
- SVIL (supervillin)
- ZFP36L1 (ZFP36 like 1 zinc finger CCCH-type)
- SLC35F3 (solute carrier family 35 member F3)
- RFX2 (regulatory factor X2)
- OXR1 (oxidation resistance 1)
- ERO1A (endoplasmic reticulum oxidoreductase 1 alpha)
- HSP90B1 (heat shock protein 90 beta family member 1)
- TFPI2 (tissue factor pathway inhibitor 2)
- ATXN1 (ataxin 1)
- NAV1 (neuron navigator 1)
- CNIH3 (cornichon family AMPA receptor auxiliary protein 3)
- VEGFC (vascular endothelial growth factor C)
- ZSWIM6 (zinc finger SWIM-type containing 6)
- TSC22D1 (TSC22 domain family member 1)
- EGR1 (early growth response 1)
- MCL1 (MCL1 apoptosis regulator, BCL2 family member)
- ATP1B1 (ATPase Na+/K+ transporting subunit beta 1)
- MAP4K4 (mitogen-activated protein kinase kinase kinase kinase 4)
- HMGA1 (high mobility group AT-hook 1)
- RASSF8 (Ras association domain family member 8)
- SEMA3A (semaphorin 3A)
- MACF1 (microtubule actin crosslinking factor 1)
- TRIO (trio Rho guanine nucleotide exchange factor)
- DOCK5 (dedicator of cytokinesis 5)
- AGPAT4 (1-acylglycerol-3-phosphate O-acyltransferase 4)
- AGAP1 (ArfGAP with GTPase domain, ankyrin repeat and PH domain 1)
- TMEM165 (transmembrane protein 165)
- PAG1 (phosphoprotein membrane anchor with glycosphingolipid microdomains 1)
- TANC2 (tetratricopeptide repeat, ankyrin repeat and coiled-coil containing 2)
- P4HB (prolyl 4-hydroxylase subunit beta)
- FLNB (filamin B)
- MAP3K5 (mitogen-activated protein kinase kinase kinase 5)
- PTK2 (protein tyrosine kinase 2)
- MYADM (myeloid associated differentiation marker)
- CDCP1 (CUB domain containing protein 1)
- BASP1 (brain abundant membrane attached signal protein 1)
- MBNL1 (muscleblind like splicing regulator 1)
- SEMA4A (semaphorin 4A)
- SYT1 (synaptotagmin 1)
- FOSB (FosB proto-oncogene, AP-1 transcription factor subunit)
- SLC20A1 (solute carrier family 20 member 1)
- DNAH5 (dynein axonemal heavy chain 5)
- NT5E (5'-nucleotidase ecto)
- RFX3 (regulatory factor X3)
- KLF12 (KLF transcription factor 12)
- PHC2 (polyhomeotic homolog 2)
- NRIP1 (nuclear receptor interacting protein 1)
- RAD51B (RAD51 paralog B)
- PRKCA (protein kinase C alpha)

Set: Paclitaxel_SW 900
Paclitaxel perturbation in SW 900 cell line (Tahoe Therapeutics)
